Organism: Homo sapiens
Source: Harmonizome dataset GEO Signatures of Differentially Expressed Genes for Viral Infections
Set type: virus perturbation
Association: gene-virus associations by differential expression of gene following viral infection
Measurement: gene expression by microarray

Increased expression (300):
SGK1, DAND5, LIX1, UCHL3, CNTN3, SPDYE5, RRN3P1, CNST, LSM3, AMPD1, ARMC5, ZBP1, LYG2, RBM26-AS1, SPDYE7P, RPL12, CXCR4, WWC2-AS2, XAF1, CXCL11, NUAK1, BLID, PIGP, SAP30BP, RNF183,
LINC02880, ZNF502, FGF18, CWH43, CXCL10, LOC100506548, SPI1, PRR15, NEXN-AS1, FOXD4, ACTA1, S100Z, GTPBP8, DPY19L2P2, CCDC136, LAMP3, IFI27, BCL10, SPTSSA, ZPBP2, GJB7, SPTLC1, ZNF770, GAST, FAM111B,
LOC100505592, LOC100289045, SP140L, DYNLT5, CNPY2, LMO2, EDN1, LOC100506544, NUDCD1, FAP, SCML1, USP30-AS1, TMEM106A, SPDYE1, LOC100507530, CCR2, DNAH12, ASB14, IFIT5, HSCB, SOST, MT2A, VCF2, LYPD8, TTTY22,
DRD5, LOC646903, LOC401098, ITGA10, RRAD, MXD1, SRGN, POM121L8P, CCR7, HCG4, DCLRE1C, LSM6, CSAG1, MB21D2, DUSP1, FAM149B1, GOLGA6L6, POTEC, FCGR1BP, IDI2-AS1, STPG4, SELENOV, STAR, ACRV1, SP110,
SAMD9, TRIM22, LAG3, TRIM56, PIGL, GBP3, TMEM272, LOC644656, LOC100129449, USP18, HOXA7, CFAP68, C1D, SERTAD4BP, CDO1, AKIRIN1, RBFA, ZNF536, MAPK15, EIF2A, NOCT, PAPLN, KCNRG, UBE2B, PCSK1,
CFAP53, RTP1, IL13, AVIL, TMPRSS11B, SPMAP1, GPCPD1, IL23R, LAP3, DNM3OS, JRKL, NOL8, LOC100652999, PARP14, DNAH17, SAG, CH25H, CIBAR2, PTH1R, IFNB1, MAGI2-AS3, BTBD7, ACSM2B, CCDC59, PTPN2,
WNK4, UBE2D1, IFI16, NDUFA12, FSAF1, PABIR3, PLCL1, LOC114224, NT5E, LOC100507140, SEC14L3, METTL5, FAM161A, RND2, LMLN, LOC283861, SIGLEC11, STGC3, MLNR, ATP6V1G1, ARID5A, PDE6A, PLPP6, DEPDC7, LEP,
NLRP9, EAF1, LOC100294362, SRSF7, ZNF222, MYO1F, CSTF3, RBM18, SERINC4, MKKS, CXCL3, AIM2, COL10A1, TRIM14, SNX31, IQUB, RPP38-DT, KLHDC7B, RSAD2, DNAJC3-DT, AGBL2, TNFAIP6, POTED, SAMHD1, LOC100133131,
ELOC, ROBO4, SMARCA5, LINC00662, HLA-DRA, IFIH1, MX1, PAK1IP1, GHRLOS, TRANK1, PCDH7, ITLN2, MAFF, CCN4, PPBP, GARIN1B, TMED6, NDUFAF2, KIF24, KLHL6, NRXN3, SLC23A3, FERMT1, POLR2K, KLC3,
LOC100996579, CPLX4, RTP4, CCDC13, IFIT3, CXorf38, SUB1, CETN2, KLRC4, ARLN, LY6S-AS1, RGPD1, GZMK, TTTY3, PRR14L, DPH3, TAGAP, SYNPO2, PPP1R2, INSL5, TRAT1, TTC32, ADAR, DHX34, AZI2,
TAF7, EIF2AK2, SLC2A1, PDZD2, CMC1, OAS1, SEC11C, SACK1E, TMEM140, LOC100507165, CFHR4, FAR1, TCEAL1, NELL2, USP41P, TTN, HSPB9, KCNC2, VHLL, IFNA10, SNHG12, FGFR1OP2, RASL11A, OPRPN, KRTAP3-2,
ZNFX1, POPDC2, RIPK2, RUBCNL, AFP, IL7, TNFAIP3, GUCA1C, ZFP82, RIOK1, FST, FGF7, C6orf52, KRT222, LOC100507191, MUCL3, BLZF1, SPDYA, KRABD1, PP12708, LOC145837, SCN11A, LDHAL6A, KCNA2, ZCCHC2

Decreased expression (300):
PIKFYVE, FANCL, MELTF, SUFU, ASCL3, HOXC5, FERD3L, RET, WDPCP, SSTR1, TMEM168, TTC28-AS1, LOC100507217, EFHC1, SPAG9, LORICRIN, CLSTN2, RASSF9, TMTC2, MPP1, SLC46A3, QSER1, RUNX3, DDX54, MAGEC2,
GALNT11, CD177, NLGN1, WDR25, SERPINA12, TWIST1, PHIP, SHPRH, PADI2, PNPO, NR3C2, GDF2, GPR161, MID2, CSTA, KCNQ1, WDR86-AS1, SLC16A7, NTN4, TRIM58, ACP3, HOXC10, MRAP2, SERINC5, SCD5,
MINDY1, CDKL5, JPH2, MED12L, PPP2R5C, SH3PXD2A, NHLRC2, SIPA1L3, RPL32P3, SEPHS1, EDIL3, SNPH, CLN8, DNAJC16, MED14, FAM168A, GGT3P, EDARADD, MEX3A, GUCY1B2, OR6A2, TBC1D2B, NBEA, TMEM202, EPB41L3,
HEATR5A, HOXB3, TSPAN7, LINC00466, PRKY, HIC1, WDR19, SLC29A3, ANPEP, PLCB1, SMARCA2, MFAP3L, NFIL3, FIRRM, ZNF507, HCN1, FNDC11, ACSL6, LINC02716, SPOCK2, CCDC187, MACC1, CENPF, WBP1L, SRPK2,
AHCYL2, KAT2B, C11orf58, ZFP36L2, SPPL2A, ARHGAP18, ZNF623, ARIH1, SESN3, EIF4B, TRIM9, HS6ST1, ERRFI1, XKR6, EDN2, GPX6, TFF3, LOC401052, TRIM62, TP73, TMEM106B, PACS2, LDAF1, FSTL1, ACE,
CEP128, GK, ACSS1, PAMR1, CSRNP3, ALKAL2, BOLA3-DT, PRICKLE2, SLC6A2, ERVK13-1, DENND4A, GRM3, C1QTNF3, ARMH4, TCAF2, ZMIZ1, CBR4, TBC1D13, DCDC2, ENDOU, CIT, DLG5, GCNT1, PCYT1B, GSC,
CSF1R, PTCH1, ELAPOR2, CALHM2, TANC1, DCAF6, ADGRV1, PPFIBP2, TOLLIP, ZNF445, SLC25A27, ANKRD44, HOGA1, GALNT17, SPATA12, PKDREJ, CLU, IMPG2, NOTCH3, PDE7B, CCND2, DCSTAMP, OPHN1, TMEM61, RFFL,
GIGYF1, EFNA5, GHR, SMIM2, DIP2A, ESRP2, ZDBF2, USP3, HIPK1, VPS13C, MGP, AIF1L, VPS13D, ZNF469, ANXA1, CCDC110, PSD3, RNF130, ROR2, ZNF704, CA13, IKZF2, FNBP4, FAM107A, GVINP1,
MCCC1, OR4X2, DMRT3, FAM170A, KLF8, GBF1, AGTPBP1, BRS3, CA1, LY6H, PLEKHA7, DOCK4, REM2, CRYBA2, CA8, TEF, PDX1, JAZF1, FGF17, PCDHGB3, HMMR, DPY19L1, MCF2L, GNL1, CEP112,
EPB41L4A, ASPG, ADPGK, KCNK6, PEX13, SORL1, PLIN5, LOC100240734, SALL2, LAPTM5, FGFR1, GAS7, SMAD9, PIWIL2, CDK15, FAM223B, DVL2, COPG2, CLIP3, CMPK1, SPIN4, INPP5B, GSDMA, SACK1A, RAB26,
FBLN5, PAH, CCDC40, UNC5A, BAIAP3, EYA2, RERE, PCNX3, KCNIP2, LYPD6, IST1, PLTP, MSLN, TAS2R8, PDCD6, CUX1, NNT, SND1-IT1, HBS1L, KCNE3, SEC24B, SHROOM3, PRKACB, SYTL5, OSBPL3,
PPP1R9B, SLK, STEAP4, TRPS1, AKAP9, BCAT1, SPNS2, SDC3, ARHGEF10L, PPP2R5A, LOC220077, ZBTB46, POF1B, ITGAV, PTPN11, SULT2B1, LIN37, PPM1A, ATP2B4, COL4A6, ASS1, ST3GAL2, SRGAP3, GRM7, HS6ST2

Gene set: A-Netherlands-602-2009(H1N1)_24Hour_None_GSE40844
Study: GSE40844
Link: http://www.ncbi.nlm.nih.gov/geo/query/acc.cgi?acc=GSE40844
